Set: CRCGN016_MCF10A.WT.HP_24H:N12
Species: Homo sapiens
Database: Harmonizome dataset Carcinogenome Chemical Perturbation Carcinogenicity Signatures
Description: urethane 11.7 um perturbation at 24 h in MCF10A.WT.HP (Carcinogenome)
Set type: small molecule perturbation
Association: gene-small molecule perturbation associations by differential expression of gene following small molecule perturbation
Measurement: gene expression by L1000 assay

Increased expression (15):
- EXOSC4 (exosome component 4)
- FAT1 (FAT atypical cadherin 1)
- CHEK1 (checkpoint kinase 1)
- SATB1 (SATB homeobox 1)
- MAMLD1 (mastermind like domain containing 1)
- SIRT3 (sirtuin 3)
- COMP (cartilage oligomeric matrix protein)
- MYBL2 (MYB proto-oncogene like 2)
- DDX10 (DEAD-box helicase 10)
- YTHDF1 (YTH N6-methyladenosine RNA binding protein F1)
- TIMM17B (translocase of inner mitochondrial membrane 17B)
- RIC8A (RIC8 guanine nucleotide exchange factor A)
- RPP38 (ribonuclease P/MRP subunit p38)
- DLAT (dihydrolipoamide S-acetyltransferase)
- TXNL4B (thioredoxin like 4B)

Decreased expression (6):
COG2 CCDC86 GDF15 CD58 RGS2 HAT1
